# Clustering Series Infinite Gaussian GSE104714 1

Organism: Homo sapiens
Source: Enrichr library RNAseq Automatic GEO Signatures Human
Set type: genes differentially expressed between conditions of a GEO RNA-seq study

Up-regulated or higher (250):
ABHD12, ABHD2, ABTB3, ACSL3, ADGRF4, ADPRHL1, AGFG2, AHNAK, AKAP12, AKAP13, ANGPTL4, ANKRD1, APOL2, ARF6, ARL4D, ARRDC2, ATP1A1, B3GNT5, BAG3, BCL6, BCL9L, BFAR, BIRC3, BLOC1S3, C1orf116,
C5AR2, CALD1, CAV1, CAVIN2, CCDC6, CCN2, CCN4, CCND1, CDC42EP3, CDR2L, CEBPB, CEBPD, CFLAR, CHKA, CHP1, CITED2, CKB, CNR1, CPEB4, CPS1, CREB3L2, CRY2, CSRNP1, CYP4F3, DCUN1D3,
DENND3, DNAJB5, DUSP1, EDN2, EIF2AK3, ELL2, EMP1, ENTPD6, EPB41L4A, EPB41L4B, EPN2, ERRFI1, F11R, F2R, F2RL1, FAIM, FAM135A, FAM222B, FAM43A, FAM47E-STBD1, FGD4, FKBP5, FOSL2, FOXO1, FOXO3,
FRAT2, FRMD3, FRMD6, GADD45A, GADD45B, GALNT4, GLRX, GOLPH3, GPRC5B, HELZ2, HHLA1, HID1, HOGA1, HOXC13, HPGD, IFNGR1, IL6R, IL6ST, IPMK, IRS2, ITGA5, ITPKC, ITPRIP, JADE2, JAGN1,
JCAD, KCNG1, KLF4, KLF6, KLF7, KLF9, KLHL4, KRT8, KRT8P3, LDHA, LDLRAD3, LEPROT, LIFR, LMO7, LRRC8A, LURAP1L, MANBA, MCL1, MEAF6, MLKL, MMD, MMP24, MT1X, MT2A, NAV2,
NBPF14, NDRG1, NEDD4, NEXN, NFKBIA, NOL3, NPTX1, NT5DC3, NUDT16, NYAP1, ODC1, OR7E14P, PACSIN2, PALM2AKAP2, PANX1, PARD6B, PDK4, PDLIM1, PER1, PER2, PEX11A, PHF20, PIAS1, PIAS3, PIM3,
PKP2, PLEKHA2, PLEKHG2, PLIN2, PNRC1, POFUT3, POU5F1, PPARGC1B, PPP1CB, PPP1R14C, PPP1R3B, PPP2CB, PRDM1, PRKCD, PRR15, PRR15L, PRRG4, PTGER2, PTGER4, PTGES, PTPN12, PYGB, RAB11FIP1, RAB4A, RASSF9,
RCOR1, RGS2, RHEX, RHOB, RHOBTB2, RNF103, RREB1, RSPRY1, S1PR3, SEC14L2, SERPINE1, SGK1, SGMS1, SHC1, SHROOM3, SLC19A2, SLC22A5, SLC26A2, SLC39A14, SLC45A1, SLC45A4, SNAI2, SNN, SPRY1, SPSB1,
SPX, SRGN, ST3GAL1, STAT3, STBD1, STC1, STK17B, STOM, SYBU, TACC1, TANC2, TBC1D8, TBX3, TFCP2L1, TGFBR1, THBD, THBS1, TIPARP, TLE3, TMEM164, TMEM245, TMEM43, TMEM47, TNFAIP3, TNS4,
TOP1, TP53I3, TRAM2, TRIM13, TRIM14, TRMT6, TRPM6, TSC22D2, TSC22D3, TSPYL2, TUT7, UGCG, VCL, VEGFA, ZBTB38, ZBTB7B, ZC3H12A, ZDHHC18, ZEB2, ZFAND5, ZFP36, ZFP36L2, ZNF281, ZNF740, ZXDB

Down-regulated or lower (250):
ACKR3, ADAM19, AFAP1, ALPK2, ALX1, ALX4, ANKEF1, AOPEP, AREG, ARHGEF40, ARL4C, ARRDC3, ARSJ, ASB4, ASIC2, ATP13A3, ATP1B1, AXIN2, B3GALT5, BAAT, BAMBI, BASP1, BCL2A1, BDKRB1, BDKRB2,
BDNF, BEND7, BICD1, C3orf80, C6orf141, CCDC198, CCL2, CCND3, CGAS, CHST11, CLDN1, CLDN2, CPA4, CPEB2, CREB5, CSF1, CXCL1, CXCL5, CXCL8, CXXC5, CYP24A1, CYP26B1, DACT2, DCBLD1, DCLK2,
DIO2, DKK1, DNMBP, DNMT3B, DOK4, DRD1, DUSP4, DUSP8, E2F5, EDN1, EHBP1, ENC1, ENO2, EREG, ETV1, EVA1A, EXT1, F2RL2, FLRT2, FOSL1, FOXA1, FOXA2, FRMD5, FST, FZD5,
FZD7, FZD8, GATA6, GCNT3, GDF15, GLA, GLI1, GPRIN3, GRAMD1B, GRB7, HHEX, HJURP, HKDC1, HOXA3, HR, HSPA12A, ID2, ID4, IER2, IER3, IER5, IFFO2, IGFBP3, IGFL4, IL11,
ITPRID2, JAKMIP3, KANSL3, KCTD15, KCTD6, KIAA1217, KIF18A, KIRREL1, KLHL23, KMT5C, KRT80, LHX1, LHX8, LIF, LITAF, LMCD1, LONRF2, LRATD2, LRP12, LRP8, LRRC8C, MAFG, MAFK, MALT1, MAP2K6,
MAP3K8, MARCHF4, MFHAS1, MID1, MIR1915HG, MLLT11, MN1, MORC4, MPP2, MTMR11, MUC5AC, MYO5B, MYOCD, NAV3, NCOA7, NEIL3, NEK10, NFE2L2, NHS, NR0B1, NR4A2, NR5A2, NRG1, NUAK1, OSGIN1,
OSGIN2, PADI1, PALMD, PCED1B, PDE4B, PDE7B, PDLIM5, PEAR1, PFKFB3, PFKFB4, PHLDA1, PLAUR, PLCH1, PLCL2, PLEKHG3, PLK2, PMEPA1, PRAG1, PRSS23, PTGS2, PTHLH, PTP4A1, RAB31, RAI14, RASGRP3,
RASSF10, RBM24, RELB, RGS3, RHPN2, RIPK2, RND1, RNF19A, RP5-862P8.2, RSPO3, SALL2, SEMA3A, SEMA4G, SERTAD4, SFMBT2, SH3PXD2A, SHISAL1, SIM2, SKIDA1, SLC2A3, SLC40A1, SMAD3, SMTN, SNAP25, SOX2,
SOX7, SOX9, SPAG1, SPDL1, SPRED1, SRC, SRXN1, ST6GAL2, ST8SIA4, STAMBPL1, STEAP1, STEAP2, SYNE1, SYTL2, TCF4, TCIM, TFAP2A, TFAP2C, TGFA, TGFB2, TGIF1, THSD1, TLR6, TM4SF18, TM4SF20,
TMCC2, TMEM92, TNFAIP6, TNFRSF10D, TNFRSF21, TNFSF15, TNFSF9, TP63, TPBG, TRIM6, TRIML2, TTC6, TXNRD1, UACA, UNKL, VASN, VAV3, WNT7B, ZBED5, ZIC2, ZIC5, ZNF469, ZNF624, ZSWIM4, ZSWIM6

Study: GSE104714
